Perturbed factor: SETDB1 (DataSet_03_440)
Organism: Homo sapiens
Source: KnockTF
Method: differential expression after knockdown or knockout of a transcription factor or cofactor; direction is not given

Most changed genes, in the source's order (500):
CPA4, THSD7A, IFI27L1, IFI27L2, LBH, TNFRSF9, PKHD1L1, PCDHB10, MSRA, EDN1, HMSD, CD8A, AOX1, AKR1C2, CYP27A1, LRIT3, FRG1, AKR7A3, C2orf78, C9orf163, GADD45G, VGLL3, TMEM40, RBMS3, NPY1R,
COL11A1, PEX5, TMEM145, GLIS3, KCNC1, PDE4D, OR51M1, SLC6A13, ZNF454, NSF, MGLL, JUN, GPR83, RDH12, HUS1B, LPAR6, RNF148, CD19, SPATC1, ARF4, DNAH11, ACOX2, NT5M, PCDHB11, NRG1,
CLYBL, F8A2, AKR1C3, SETDB1, GRPR, SPMIP6, IKZF3, CD14, ROPN1L, DMRTA1, ADAMTS16, ATF3, EPHA8, PKDREJ, TIGD4, CD72, DMBX1, KCNK3, SDCBP2, SUSD4, OSGIN1, TNFRSF13C, LAMB3, ADORA1, KLF15,
HERPUD1, SHC2, ALDH3A1, SPDYC, MGAT3, TNFSF18, TICAM2, TSPAN8, FBN2, HES7, CXCL1, IL31RA, SLC7A2, DEPDC1B, LYPD3, KRT15, CD96, P2RY6, MND1, TEX19, ACTL8, EGR4, PCDHGB2, LY6D, FAM20A,
ACHE, RRN3P1, TRIM55, GIPC2, RHCE, UNC80, DOCK10, IL34, FILIP1, DMBT1, HRG, HAVCR2, TUSC3, C19orf38, FBXW10, CNN1, STX11, BEST3, HMMR, PRSS36, EYA4, RAB42, CD52, TNFSF4, RPRML,
GSTA1, DRC11, CSRNP1, PIWIL2, RAET1K, WNT9A, FGF1, PGK1, DRP2, SLC6A4, TMEM278, GALR2, C5orf34, PCSK9, PLA2G4C, TSLP, HFM1, CFP, PDE1A, CDHR2, P2RY12, CYP2C8, SMPD1, TUBGCP5, ROCK1P1,
IGFL2, VIM, CLEC18A, RNF151, ATP10B, COL14A1, KRT16, DNAH8, ZPBP2, RAPGEF4, IL6R, DUSP13B, PRRT4, BEST4, CREB3, EHD1, TMED7-TICAM2, WFDC3, TM4SF19, NTS, DNAAF8, PLA2G4D, RAD9B, CCR10, CDRT15,
GCHFR, OLFML2A, CHRNB2, HOMER2, ACKR5, ZNF709, ABHD14B, DUSP1, MXD1, TCN1, DOC2B, ANK3, DHRS2, DDIT3, ANKRD22, FAM111B, ADRA2B, SYT13, GTF2H1, COL6A4P1, EBF2, CLDN20, CAPN13, GPR87, RAET1L,
CPEB2, PI4K2B, GDF9, TMIGD2, SLAMF7, KRT6B, IFI44, HIC1, LSAMP, IL1A, CGB5, YPEL4, COL20A1, PCDHGA4, VN1R1, CFH, TMC3, CCDC63, FGF18, UFM1, CHAC1, EXT1, RNF187, WDR76, TRIM16L,
JPH1, SEMA6A, SLCO4C1, KLRC3, NRG2, MIR4258, C1QTNF2, VMO1, HTR6, SMTNL1, KLHDC9, SLC25A34, ECM2, BTBD18, PSTPIP1, GNG13, PDK3, SUN3, FAM117B, SLC47A1, YPEL5, SLC13A4, KRT36, IL20RA, SCN3B,
CENPI, GAS6, FOSB, YIPF2, COL5A3, AFAP1-AS1, PCDHB13, NHLH1, TEX11, STXBP5L, RGL4, SYT2, FAM47E, TSPAN13, HEY1, OGDHL, LYPD6, LEMD1, KCNH8, MCM10, HSPB8, ATG9B, ITGAX, CDK7, MAP1A,
ALOX5, HLX, PCDHB14, ABCA17P, TMEM217, VPS53, CDC25A, PROZ, XRCC2, SLC25A20, ATXN1, BRD2, INSIG2, FLT3, NEUROD2, TMEM204, SLC9A2, PRR16, ERAS, KRT35, GPBAR1, LRRTM2, GUSBP3, ZNF831, CCDC160,
PRDM8, PAM16, CYBB, TRIM69, DKKL1, LRRC43, WNT7A, TNFRSF19, DNA2, LRRCC1, EIF2AK3, KIF15, SLC41A2, CHRNA3, ELF5, DAAM1, IZUMO1, CCDC144BP, ACY3, OTOP2, MIR4284, SNORD62A, KRTDAP, LRRC15, FREY1,
NEUROG2, ERBB4, TAX1BP3, ZDHHC19, APOD, TNK1, FIGNL2, RPA4, EN2, ARSI, FER1L6, LRRC19, ANGPTL7, GJA1, CSTA, CORIN, CXCR4, GRIK4, BLZF1, KDELR3, HMOX1, CMPK2, CALCOCO1, BRIP1, PRR11,
CAMK4, POU5F1B, LRRC37A3, CCBE1, TRIML2, DCP1B, CCR3, PMEPA1, NFASC, ZFYVE1, EHHADH, CDKN1A, CKMT1A, PRKAR2B, CENPE, NRP1, GPR63, ZEB1, HKDC1, UTS2, DNAH6, FCF1, LGI3, KCNMB2, IL20RB,
DPYSL5, RIBC2, CMYA5, HELLS, OR51I2, ATAD5, DNLZ, GABARAPL1, ABHD4, EID3, NANOS1, UNC5A, PPP1R15A, KRT80, ADORA2A, SLC25A48, AZGP1, DUSP26, KIF4B, FBXO15, DAAM2, BGLAP, TUBB1, FXYD6, C1orf220,
SYCE2, INSL3, OPRD1, LYG2, HSD17B6, CSH2, CCIN, TNS4, ACSL6, RERG, CCDC102B, MORN3, PI16, GNMT, PLAC1, OLFML3, NFIB, GOLGA3, CKAP2L, SACK1E, ZNF274, ZNF846, SORL1, NKD1, AGPAT4,
KAT2B, HADH, CHPF2, PPIL6, MYLK2, STK40, PIK3R3, ETS1, CACNA1D, ATP6V0A4, CD4, SLC31A2, YIPF5, UHMK1, C1orf116, BLM, DNAJB2, HOXD3, CNTD1, ACSBG2, TMPRSS4, ATG4A, LIMCH1, CDKN2B, TERT,
RRH, UPK1A, NFE2, NCEH1, MIR3682, TAS2R5, ZNF704, NUBPL, SLC39A13, KITLG, CENPF, MIR196A1, TNFRSF1B, GNRHR, TTC23L, SH2D6, ASIP, CKLF, RASL10A, TROAP, VASH2, CGNL1, IQCF1, MRAP2, CSPG4,
MRPL23, FRMD4A, TPST1, DDIT4L, B3GALT1, TUBA3D, SRCIN1, IGDCC4, STOX1, TRPV6, FAM81A, SIX1, NUDT15, PAPLN, FAM177A1, MKI67, SYNPO2, APLF, SRPK3, GRIN3A, TINF2, CDC6, PANX2, TMEM132B, SNTB1
